Organism: Homo sapiens
Source: Harmonizome dataset LINCS L1000 CMAP Signatures of Differentially Expressed Genes for Small Molecules
Set type: small molecule perturbation
Association: gene-small molecule associations by differential expression of gene following small molecule perturbation
Measurement: gene expression by L1000 assay

Increased expression (49):
- PTPRC (protein tyrosine phosphatase receptor type C)
- EGR1 (early growth response 1)
- SMAD3 (SMAD family member 3)
- ENC1 (ectodermal-neural cortex 1)
- FST (follistatin)
- THBD (thrombomodulin)
- IER2 (immediate early response 2)
- BRD4 (bromodomain containing 4)
- VCAN (versican)
- CHIC2 (cysteine rich hydrophobic domain 2)
- IER3 (immediate early response 3)
- 1060P11.3
- TXNIP (thioredoxin interacting protein)
- CPM (carboxypeptidase M)
- FKBP1B (FKBP prolyl isomerase 1B)
- IQGAP1 (IQ motif containing GTPase activating protein 1)
- DUSP6 (dual specificity phosphatase 6)
- ZFP36L1 (ZFP36 like 1 zinc finger CCCH-type)
- SCAF11 (SR-related CTD associated factor 11)
- HBEGF (heparin binding EGF like growth factor)
- CHSY1 (chondroitin sulfate synthase 1)
- PRRC2C (proline rich coiled-coil 2C)
- AKAP8L (A-kinase anchoring protein 8 like)
- GABPB1 (GA binding protein transcription factor subunit beta 1)
- TTC3 (tetratricopeptide repeat domain 3)
- CCN1 (cellular communication network factor 1)
- ADGRG6 (adhesion G protein-coupled receptor G6)
- ATF3 (activating transcription factor 3)
- SFRP1 (secreted frizzled related protein 1)
- HES1 (hes family bHLH transcription factor 1)
- JUN (Jun proto-oncogene, AP-1 transcription factor subunit)
- SLC2A3 (solute carrier family 2 member 3)
- THBS1 (thrombospondin 1)
- FYB1 (FYN binding protein 1)
- ESR1 (estrogen receptor 1)
- ARID5B (AT-rich interaction domain 5B)
- FOS (Fos proto-oncogene, AP-1 transcription factor subunit)
- TF (transferrin)
- PHACTR2 (phosphatase and actin regulator 2)
- TGIF1 (TGFB induced factor homeobox 1)
- NTS (neurotensin)
- TNNT1 (troponin T1, slow skeletal type)
- KLF9 (KLF transcription factor 9)
- CHN2 (chimerin 2)
- RBP1 (retinol binding protein 1)
- ATF1 (activating transcription factor 1)
- FGG (fibrinogen gamma chain)
- STOM (stomatin)
- SPRY1 (sprouty RTK signaling antagonist 1)

Decreased expression (27):
C14orf132, C6orf62, CD44, CLIC4, CSRP1, DNAJB1, DPYSL2, DPYSL3, EIF5, HOPX, HSPA1A, HSPA6, HSPA8, IFI27, MEIS1, PNMA2, POSTN, PRPF4, PRUNE2, RRS1, SFTPA2, SLC1A1, SLC2A5, SUZ12, SYBU,
TLCD3A, ZW10

Set: BRD-K84595254_-666_HEPG2_6.0_h_10.0_um
